physostigmine-2768
Homo sapiens, Harmonizome dataset CMAP Signatures of Differentially Expressed Genes for Small Molecules

Set type: small molecule perturbation
Association: gene-small molecule associations by differential expression of gene following small molecule perturbation
Measurement: gene expression by microarray

Increased expression (99):
- SLC6A13 (solute carrier family 6 member 13)
- GRB7 (growth factor receptor bound protein 7)
- GSTT4 (glutathione S-transferase theta 4)
- PRELP (proline and arginine rich end leucine rich repeat protein)
- COL11A1 (collagen type XI alpha 1 chain)
- LILRA2 (leukocyte immunoglobulin like receptor A2)
- MBD2 (methyl-CpG binding domain protein 2)
- CCDC134 (coiled-coil domain containing 134)
- KRT19P2 (keratin 19 pseudogene 2)
- AKAP8L (A-kinase anchoring protein 8 like)
- PTGDR2 (prostaglandin D2 receptor 2)
- MED16 (mediator complex subunit 16)
- HDAC5 (histone deacetylase 5)
- MAP4 (microtubule associated protein 4)
- A4GNT (alpha-1,4-N-acetylglucosaminyltransferase)
- CYLD (CYLD lysine 63 deubiquitinase)
- SYNJ2 (synaptojanin 2)
- CSNK1E (casein kinase 1 epsilon)
- LBP (lipopolysaccharide binding protein)
- KCNJ5 (potassium inwardly rectifying channel subfamily J member 5)
- DTX2P1-UPK3BP1-PMS2P11 (DTX2P1-UPK3BP1-PMS2P11 readthrough, transcribed pseudogene)
- MAP3K13 (mitogen-activated protein kinase kinase kinase 13)
- TTC22 (tetratricopeptide repeat domain 22)
- ATPAF2 (ATP synthase mitochondrial F1 complex assembly factor 2)
- GSK3A (glycogen synthase kinase 3 alpha)
- ACAN (aggrecan)
- SKIL (SKI like proto-oncogene)
- MPL (MPL proto-oncogene, thrombopoietin receptor)
- AKT3 (AKT serine/threonine kinase 3)
- TBX19 (T-box transcription factor 19)
- HERC3 (HECT and RLD domain containing E3 ubiquitin protein ligase 3)
- PLK3 (polo like kinase 3)
- PLLP (plasmolipin)
- HSF1 (heat shock transcription factor 1)
- TRIM3 (tripartite motif containing 3)
- SLC67A1-AS (SLC67A1 antisense RNA)
- MYL10 (myosin light chain 10)
- OAZ2 (ornithine decarboxylase antizyme 2)
- CES3 (carboxylesterase 3)
- ATP6V0A2 (ATPase H+ transporting V0 subunit a2)
- ASAP3 (ArfGAP with SH3 domain, ankyrin repeat and PH domain 3)
- PPP5C (protein phosphatase 5 catalytic subunit)
- TGM2 (transglutaminase 2)
- MEGF8 (multiple EGF like domains 8)
- HOMER3 (homer scaffold protein 3)
- OGFR (opioid growth factor receptor)
- CDH11 (cadherin 11)
- ARID4B (AT-rich interaction domain 4B)
- GRIK5 (glutamate ionotropic receptor kainate type subunit 5)
- TPM3 (tropomyosin 3)
- NDRG2 (NDRG family member 2)
- HOXA10 (homeobox A10)
- ALDH4A1 (aldehyde dehydrogenase 4 family member A1)
- NALF1 (NALCN channel auxiliary factor 1)
- FAM186A (family with sequence similarity 186 member A)
- ZNF747 (zinc finger protein 747)
- MAST3 (microtubule associated serine/threonine kinase 3)
- KAT6A (lysine acetyltransferase 6A)
- NFKBIB (NFKB inhibitor beta)
- ANP32A-IT1 (ANP32A intronic transcript 1)
- PSG6 (pregnancy specific beta-1-glycoprotein 6)
- IGHMBP2 (immunoglobulin mu DNA binding protein 2)
- RELN (reelin)
- KHDRBS3 (KH RNA binding domain containing, signal transduction associated 3)
- ZFYVE9 (zinc finger FYVE-type containing 9)
- ITGB3 (integrin subunit beta 3)
- MARK4 (microtubule affinity regulating kinase 4)
- DALRD3 (DALR anticodon binding domain containing 3)
- IRS2 (insulin receptor substrate 2)
- PDE6B (phosphodiesterase 6B)
- SLC25A37 (solute carrier family 25 member 37)
- DYNC1LI2 (dynein cytoplasmic 1 light intermediate chain 2)
- CACNB1 (calcium voltage-gated channel auxiliary subunit beta 1)
- ZDHHC14 (zDHHC palmitoyltransferase 14)
- RRAGD (Ras related GTP binding D)
- RPS11 (ribosomal protein S11)
- NUP214 (nucleoporin 214)
- PPIL2 (peptidylprolyl isomerase like 2)
- ARHGAP33 (Rho GTPase activating protein 33)
- AK1 (adenylate kinase 1)
- CLCA1 (chloride channel accessory 1)
- AIM2 (absent in melanoma 2)
- HIRA (histone cell cycle regulator)
- GREB1L (GREB1 like retinoic acid receptor coactivator)
- TM4SF1 (transmembrane 4 L six family member 1)
- UPK3B (uroplakin 3B)
- TUBA3C (tubulin alpha 3c)
- PRKAR1B (protein kinase cAMP-dependent type I regulatory subunit beta)
- NCR2 (natural cytotoxicity triggering receptor 2)
- ADAM8 (ADAM metallopeptidase domain 8)
- RRP1B (ribosomal RNA processing 1B)
- SH2D3A (SH2 domain containing 3A)
- BAIAP3 (BAI1 associated protein 3)
- APOC1 (apolipoprotein C1)
- GAMT (guanidinoacetate N-methyltransferase)
- HTR3A (5-hydroxytryptamine receptor 3A)
- SLC66A1 (solute carrier family 66 member 1)
- INHBE (inhibin subunit beta E)
- GRK5 (G protein-coupled receptor kinase 5)

Decreased expression (98):
ABHD17B ADPRM AFF4 ALPK1 ARB2A ARL15 ASAP1-IT1 AXIN1 BAHD1 BBOF1 C1QTNF3 CAMK1 CASP3 CCNO CHST12 CLCN5 CLDND1 CLUHP3 COG4 COG7 CORT CST6 CYP27B1 CYP2J2 DEPTOR
DGKE DNMT3A DOCK1 DSCAM ERN2 ERO1A FBRS FLCN FOXJ2 GBP2 GNB1L GPR143 GPX2 HP1BP3 HSD17B11 IFI35 IFT22 IKZF5 IL22 INAVA ITPRID2 LHX6 LRP3 LYPD3 MAGI1
MBOAT2 MICOS10P1 MINDY3 MUL1 MYO1F NCSTN NHEJ1 OAS3 ODF2 PAIP2B PCDHA6 PCSK7 PIGL PLCB3 PLD2 PLEKHM2 PMP22 POMGNT1 PTPN14 R3HDM2 RAPGEFL1 RASSF1 REEP1 RNF19A RPGR
RPP14 RRAGB SAYSD1 SCAI SLC12A8 SLC17A5 SLC25A28 SMG1 TCP10L3 TNK1 TRAF6 TRAPPC14 TRMT13 TTC31 TTLL1 URB2 USP21 VEZT VGF ZBTB44 ZC3H3 ZKSCAN3 ZNF350
